Organism: Homo sapiens
Source: Harmonizome dataset CMAP Signatures of Differentially Expressed Genes for Small Molecules
Set type: small molecule perturbation
Association: gene-small molecule associations by differential expression of gene following small molecule perturbation
Measurement: gene expression by microarray

Increased expression (97):
- ABHD14A (abhydrolase domain containing 14A)
- ACACB (acetyl-CoA carboxylase beta)
- ADA (adenosine deaminase)
- ADM (adrenomedullin)
- ADORA1 (adenosine A1 receptor)
- AHDC1 (AT-hook DNA binding motif containing 1)
- AK2 (adenylate kinase 2)
- AKR1C1 (aldo-keto reductase family 1 member C1)
- ALDH3B1 (aldehyde dehydrogenase 3 family member B1)
- AQP3 (aquaporin 3 (Gill blood group))
- BDKRB2 (bradykinin receptor B2)
- CA5BP1 (carbonic anhydrase 5B pseudogene 1)
- CACYBP (calcyclin binding protein)
- CAMK2G (calcium/calmodulin dependent protein kinase II gamma)
- CASP9 (caspase 9)
- CEMIP (cell migration inducing hyaluronidase 1)
- CGA (glycoprotein hormones, alpha polypeptide)
- CHKB (choline kinase beta)
- CLBA1 (clathrin binding box of aftiphilin containing 1)
- CXCR4 (C-X-C motif chemokine receptor 4)
- DOK4 (docking protein 4)
- EHD2 (EH domain containing 2)
- ETS2 (ETS proto-oncogene 2, transcription factor)
- EVA1B (eva-1 homolog B)
- FGFR2 (fibroblast growth factor receptor 2)
- FH (fumarate hydratase)
- FLJ11710
- FLVCR2 (FLVCR choline and putative heme transporter 2)
- FOSL2 (FOS like 2, AP-1 transcription factor subunit)
- FSCN1 (fascin actin-bundling protein 1)
- GALK1 (galactokinase 1)
- GDPD5 (glycerophosphodiester phosphodiesterase domain containing 5)
- GEM (GTP binding protein overexpressed in skeletal muscle)
- GON4L (gon-4 like)
- IDI2-AS1 (IDI2 antisense RNA 1)
- IER3 (immediate early response 3)
- IGFBP3 (insulin like growth factor binding protein 3)
- IL4R (interleukin 4 receptor)
- IRS2 (insulin receptor substrate 2)
- ISG20 (interferon stimulated exonuclease gene 20)
- ITPR1 (inositol 1,4,5-trisphosphate receptor type 1)
- KIF3C (kinesin family member 3C)
- LAMP1 (lysosome associated membrane protein 1)
- LRRC61 (leucine rich repeat containing 61)
- LZTS3 (leucine zipper tumor suppressor family member 3)
- MALT1 (MALT1 paracaspase)
- MAP4 (microtubule associated protein 4)
- MCF2L (MCF.2 cell line derived transforming sequence like)
- MUC5B (mucin 5B, oligomeric mucus/gel-forming)
- MYO1E (myosin IE)
- NAV2 (neuron navigator 2)
- NEBL (nebulette)
- NOL6 (nucleolar protein 6)
- NOS1AP (nitric oxide synthase 1 adaptor protein)
- NR3C1 (nuclear receptor subfamily 3 group C member 1)
- OASL (2'-5'-oligoadenylate synthetase like)
- OGA (O-GlcNAcase)
- PDE4C (phosphodiesterase 4C)
- PDE4DIP (phosphodiesterase 4D interacting protein)
- PHKA2 (phosphorylase kinase regulatory subunit alpha 2)
- PIM2 (Pim-2 proto-oncogene, serine/threonine kinase)
- PITPNM1 (phosphatidylinositol transfer protein membrane associated 1)
- PLAUR (plasminogen activator, urokinase receptor)
- POR (cytochrome p450 oxidoreductase)
- PPT2 (palmitoyl-protein thioesterase 2)
- PTGES (prostaglandin E synthase)
- PTP4A3 (protein tyrosine phosphatase 4A3)
- RAP1GAP (RAP1 GTPase activating protein)
- RARA (retinoic acid receptor alpha)
- RFTN1 (raftlin, lipid raft linker 1)
- RNF25 (ring finger protein 25)
- RPS6KA2 (ribosomal protein S6 kinase A2)
- SEMA3B (semaphorin 3B)
- SFI1 (SFI1 centrin binding protein)
- SGCG (sarcoglycan gamma)
- SIK1 (salt inducible kinase 1)
- SLC16A7 (solute carrier family 16 member 7)
- SLC25A44 (solute carrier family 25 member 44)
- SLC26A2 (solute carrier family 26 member 2)
- SMCO4 (single-pass membrane protein with coiled-coil domains 4)
- SNAI2 (snail family transcriptional repressor 2)
- SPPL2B (signal peptide peptidase like 2B)
- TAF4B (TATA-box binding protein associated factor 4b)
- TARP (TCR gamma alternate reading frame protein)
- TEX14 (testis expressed 14, intercellular bridge forming factor)
- THBD (thrombomodulin)
- TMPRSS3 (transmembrane serine protease 3)
- TNFAIP1 (TNF alpha induced protein 1)
- TPCN1 (two pore segment channel 1)
- TRAPPC14 (trafficking protein particle complex subunit 14)
- TREX1 (three prime repair exonuclease 1)
- WDR62 (WD repeat domain 62)
- WHRN (whirlin)
- WIPF1 (WAS/WASL interacting protein family member 1)
- ZNF573 (zinc finger protein 573)
- ZNF589 (zinc finger protein 589)
- ZNF8 (zinc finger protein 8)

Decreased expression (98):
- TMC7 (transmembrane channel like 7)
- ZNF253 (zinc finger protein 253)
- ANXA1 (annexin A1)
- MAPK12 (mitogen-activated protein kinase 12)
- SEC14L2 (SEC14 like lipid binding 2)
- CPA4 (carboxypeptidase A4)
- HCFC2 (host cell factor C2)
- PRR3 (proline rich 3)
- FLRT3 (fibronectin leucine rich transmembrane protein 3)
- SLC5A5 (solute carrier family 5 member 5)
- LRRC37A2 (leucine rich repeat containing 37 member A2)
- DOC2A (double C2 domain alpha)
- DNAJA4 (DnaJ heat shock protein family (Hsp40) member A4)
- SIRT6 (sirtuin 6)
- CCDC85C (coiled-coil domain containing 85C)
- CPTP (ceramide-1-phosphate transfer protein)
- IRF1 (interferon regulatory factor 1)
- LYPD1 (LY6/PLAUR domain containing 1)
- TAF13 (TATA-box binding protein associated factor 13)
- ZNF675 (zinc finger protein 675)
- MAP3K14 (mitogen-activated protein kinase kinase kinase 14)
- FILIP1L (filamin A interacting protein 1 like)
- MAP4K2 (mitogen-activated protein kinase kinase kinase kinase 2)
- RGS2 (regulator of G protein signaling 2)
- CEP97 (centrosomal protein 97)
- OR7E47P (olfactory receptor family 7 subfamily E member 47 pseudogene)
- SRD5A3 (steroid 5 alpha-reductase 3)
- HSD17B14 (hydroxysteroid 17-beta dehydrogenase 14)
- H2BC11 (H2B clustered histone 11)
- USP6NL (USP6 N-terminal like)
- MPDU1 (mannose-P-dolichol utilization defect 1)
- SPOUT1 (SPOUT domain containing methyltransferase 1)
- ZDHHC11 (zDHHC palmitoyltransferase 11)
- GADD45A (growth arrest and DNA damage inducible alpha)
- MAPKBP1 (mitogen-activated protein kinase binding protein 1)
- RNF126P1 (ring finger protein 126 pseudogene 1)
- BBS1 (Bardet-Biedl syndrome 1)
- ERN2 (endoplasmic reticulum to nucleus signaling 2)
- PLEKHF1 (pleckstrin homology and FYVE domain containing 1)
- ADAP2 (ArfGAP with dual PH domains 2)
- PRB4 (proline rich protein BstNI subfamily 4)
- SEMA6B (semaphorin 6B)
- UPK3B (uroplakin 3B)
- BRAF (B-Raf proto-oncogene, serine/threonine kinase)
- ZNF668 (zinc finger protein 668)
- CHRM3 (cholinergic receptor muscarinic 3)
- AFF4 (ALF transcription elongation factor 4)
- GP6 (glycoprotein VI platelet)
- ERMAP (erythroblast membrane associated protein (Scianna blood group))
- LINC00597 (long independently transcribed non-coding RNA 597)
- TET3 (tet methylcytosine dioxygenase 3)
- SLC39A7 (solute carrier family 39 member 7)
- ZNF136 (zinc finger protein 136)
- SPRYD7 (SPRY domain containing 7)
- MXD3 (MAX dimerization protein 3)
- LMNB1 (lamin B1)
- EHMT1 (euchromatic histone lysine methyltransferase 1)
- MAP3K1 (mitogen-activated protein kinase kinase kinase 1)
- SLC12A9 (solute carrier family 12 member 9)
- SULT1B1 (sulfotransferase family 1B member 1)
- CYP20A1 (cytochrome P450 family 20 subfamily A member 1)
- BAHCC1 (BAH domain and coiled-coil containing 1)
- LYPLA2P1 (LYPLA2 pseudogene 1)
- CYP4B1 (cytochrome P450 family 4 subfamily B member 1)
- KCNS1 (potassium voltage-gated channel modifier subfamily S member 1)
- C1orf35 (chromosome 1 open reading frame 35)
- GPR87 (G protein-coupled receptor 87)
- C21orf91 (chromosome 21 open reading frame 91)
- PRKRIP1 (PRKR interacting protein 1)
- RAB33B (RAB33B, member RAS oncogene family)
- SIX1 (SIX homeobox 1)
- SGCE (sarcoglycan epsilon)
- ARHGDIG (Rho GDP dissociation inhibitor gamma)
- ATAD5 (ATPase family AAA domain containing 5)
- STON1 (stonin 1)
- YPEL1 (yippee like 1)
- EMID1 (EMI domain containing 1)
- TMEM53 (transmembrane protein 53)
- TUBA3D (tubulin alpha 3d)
- NHERF2 (NHERF family PDZ scaffold protein 2)
- PAFAH1B2 (platelet activating factor acetylhydrolase 1b catalytic subunit 2)
- CDC42EP1 (CDC42 effector protein 1)
- ELMO3 (engulfment and cell motility 3)
- TCP10L3 (t-complex 10 like 3 (pseudogene))
- MITF (melanocyte inducing transcription factor)
- PCOTH (prostate and testis expressed opposite C1QTNF9B and MIPEP)
- CLDN11 (claudin 11)
- ZNF768 (zinc finger protein 768)
- FGD6 (FYVE, RhoGEF and PH domain containing 6)
- XK (X-linked Kx blood group antigen, Kell and VPS13A binding protein)
- MYOZ3 (myozenin 3)
- UBTD1 (ubiquitin domain containing 1)
- GTF3C5 (general transcription factor IIIC subunit 5)
- LHFPL2 (LHFPL tetraspan subfamily member 2)
- ALDH1A3 (aldehyde dehydrogenase 1 family member A3)
- IQSEC2 (IQ motif and Sec7 domain ArfGEF 2)
- GMEB1 (glucocorticoid modulatory element binding protein 1)
- CDK3 (cyclin dependent kinase 3)

Set: colforsin-7055
